Set: Mitoxantrone (dihydrochloride)_AN3 CA
Species: Homo sapiens
Database: Harmonizome dataset Tahoe Therapeutics Tahoe 100M Perturbation Atlas
Description: Mitoxantrone (dihydrochloride) perturbation in AN3 CA cell line (Tahoe Therapeutics)
Set type: drug perturbation
Association: gene-drug perturbation associations by differential expression of gene following drug perturbation
Measurement: gene expression by RNA-seq

Increased expression (100):
- PDE4D (phosphodiesterase 4D)
- PRKG1 (protein kinase cGMP-dependent 1)
- PDE10A (phosphodiesterase 10A)
- PRELID2 (PRELI domain containing 2)
- GBE1 (1,4-alpha-glucan branching enzyme 1)
- THSD4 (thrombospondin type 1 domain containing 4)
- ARID1B (AT-rich interaction domain 1B)
- FNDC3B (fibronectin type III domain containing 3B)
- FNIP1 (folliculin interacting protein 1)
- GMDS (GDP-mannose 4,6-dehydratase)
- HIVEP2 (HIVEP zinc finger 2)
- FBXL7 (F-box and leucine rich repeat protein 7)
- HMGA2 (high mobility group AT-hook 2)
- TEAD1 (TEA domain transcription factor 1)
- PDE4B (phosphodiesterase 4B)
- UBR5 (ubiquitin protein ligase E3 component n-recognin 5)
- TRA2A (transformer 2 alpha homolog)
- TSHZ2 (teashirt zinc finger homeobox 2)
- PHF21A (PHD finger protein 21A)
- MED13L (mediator complex subunit 13L)
- YAP1 (Yes1 associated transcriptional regulator)
- ERBIN (erbb2 interacting protein)
- HOXA3 (homeobox A3)
- ARHGAP21 (Rho GTPase activating protein 21)
- DSCAM (DS cell adhesion molecule)
- ATG10 (autophagy related 10)
- SEMA6A (semaphorin 6A)
- USP9X (ubiquitin specific peptidase 9 X-linked)
- KDM6A (lysine demethylase 6A)
- ZNF608 (zinc finger protein 608)
- PDGFC (platelet derived growth factor C)
- SPAG9 (sperm associated antigen 9)
- ANO6 (anoctamin 6)
- GPC6 (glypican 6)
- IMMP2L (inner mitochondrial membrane peptidase subunit 2)
- BOC (BOC cell adhesion associated, oncogene regulated)
- SAMD4A (sterile alpha motif domain containing 4A)
- AOPEP (aminopeptidase O (putative))
- ASPH (aspartate beta-hydroxylase)
- EGFR (epidermal growth factor receptor)
- MACF1 (microtubule actin crosslinking factor 1)
- AGAP1 (ArfGAP with GTPase domain, ankyrin repeat and PH domain 1)
- PTK2 (protein tyrosine kinase 2)
- PARD3 (par-3 family cell polarity regulator)
- ZNF678 (zinc finger protein 678)
- BCOR (BCL6 corepressor)
- ANKS1B (ankyrin repeat and sterile alpha motif domain containing 1B)
- TBL1XR1 (TBL1X/Y related 1)
- BTAF1 (B-TFIID TATA-box binding protein associated factor 1)
- DOCK3 (dedicator of cytokinesis 3)
- EZH2 (enhancer of zeste 2 polycomb repressive complex 2 subunit)
- KDM4C (lysine demethylase 4C)
- TBC1D5 (TBC1 domain family member 5)
- NFAT5 (nuclear factor of activated T cells 5)
- NSD3 (nuclear receptor binding SET domain protein 3)
- ZNF292 (zinc finger protein 292)
- TTC28 (tetratricopeptide repeat domain 28)
- TENT4A (terminal nucleotidyltransferase 4A)
- PUM2 (pumilio RNA binding family member 2)
- DST (dystonin)
- VPS13B (vacuolar protein sorting 13 homolog B)
- SPIDR (scaffold protein involved in DNA repair)
- MYOF (myoferlin)
- FRMD6 (FERM domain containing 6)
- MAP4K4 (mitogen-activated protein kinase kinase kinase kinase 4)
- ZEB1 (zinc finger E-box binding homeobox 1)
- RCOR1 (REST corepressor 1)
- ARIH1 (ariadne RBR E3 ubiquitin protein ligase 1)
- GSE1 (Gse1 coiled-coil protein)
- FGFR2 (fibroblast growth factor receptor 2)
- KCNE4 (potassium voltage-gated channel subfamily E regulatory subunit 4)
- ZNF516 (zinc finger protein 516)
- BCKDHB (branched chain keto acid dehydrogenase E1 subunit beta)
- GSK3B (glycogen synthase kinase 3 beta)
- DOCK7 (dedicator of cytokinesis 7)
- ASCC3 (activating signal cointegrator 1 complex subunit 3)
- WAC (WW domain containing adaptor with coiled-coil)
- UTRN (utrophin)
- NCOA2 (nuclear receptor coactivator 2)
- PRKD1 (protein kinase D1)
- TNS3 (tensin 3)
- NPTN (neuroplastin)
- UBE2H (ubiquitin conjugating enzyme E2 H)
- RAD51B (RAD51 paralog B)
- SMAD6 (SMAD family member 6)
- ATP11A (ATPase phospholipid transporting 11A)
- HUWE1 (HECT, UBA and WWE domain containing E3 ubiquitin protein ligase 1)
- DMXL1 (Dmx like 1)
- ELF2 (E74 like ETS transcription factor 2)
- CNOT4 (CCR4-NOT transcription complex subunit 4)
- TRIO (trio Rho guanine nucleotide exchange factor)
- TSC22D2 (TSC22 domain family member 2)
- ZMIZ1 (zinc finger MIZ-type containing 1)
- PDE8A (phosphodiesterase 8A)
- BTBD9 (BTB domain containing 9)
- PICALM (phosphatidylinositol binding clathrin assembly protein)
- EPC2 (enhancer of polycomb 2)
- CTIF (cap binding complex dependent translation initiation factor)
- PAPOLA (poly(A) polymerase alpha)
- NBEA (neurobeachin)

Decreased expression (100):
VIM MGP PTMA GAPDH RPS6 RPLP1 PABPC1 RPS8 PEG10 MEST RPS24 TMSB10 RPL23 RPL34 HSP90AB1 RPS23 COL1A2 RPLP2 RPS19 RPL12 ACTG1 RPL35A HSP90B1 RPS14 RACK1
RPS13 RPL37A SOX4 CANX RPS12 TPT1 RPL26 RPLP0 ENO1 FTL RPL19 RPS3 RPL31 RPL11 RPS11 TPI1 TMSB4X CADM2 RPS27A B3GALT1 RPL32 RPL37 S100A9 HNRNPU SCD
LDHA MT2A KPNB1 RPS4X RPS10 RPS25 HMGA1 RPL17-C18orf32 HSPD1 RPS5 RPL8 TIMP1 RPL28 CBX3 TUBB RPS17 RPS16 RPL5 YBX1 ARL6IP1 TPM4 RPL36A RPL7A IER3 RPL7
RPS29 RPS21 RPL9 CALR HSPA5 KAZN CENPF RPL27A RPS20 RPS15 HMGB1 RPL30 PKM MKI67 HSP90AA1 NUCKS1 LOC112694756 RPL18 RPS2 RPL35 SFTPA2 COX4I1 DEK POTEF PFN1
